Organism: Homo sapiens
Source: Harmonizome dataset LINCS L1000 CMAP Signatures of Differentially Expressed Genes for Small Molecules
Set type: small molecule perturbation
Association: gene-small molecule associations by differential expression of gene following small molecule perturbation
Measurement: gene expression by L1000 assay

Increased expression (19):
- 1060P11.3
- ABHD4 (abhydrolase domain containing 4, N-acyl phospholipase B)
- ALDH3A1 (aldehyde dehydrogenase 3 family member A1)
- ARG2 (arginase 2)
- ATP6V1D (ATPase H+ transporting V1 subunit D)
- CA12 (carbonic anhydrase 12)
- DAPK1 (death associated protein kinase 1)
- HMOX1 (heme oxygenase 1)
- HSPA1A (heat shock protein family A (Hsp70) member 1A)
- ME1 (malic enzyme 1)
- NQO1 (NAD(P)H quinone dehydrogenase 1)
- PROM1 (prominin 1)
- SLC1A1 (solute carrier family 1 member 1)
- SLC4A4 (solute carrier family 4 member 4)
- SLC7A7 (solute carrier family 7 member 7)
- TPD52L1 (TPD52 like 1)
- TSKU (tsukushi, small leucine rich proteoglycan)
- UGDH (UDP-glucose 6-dehydrogenase)
- UGT2B28 (UDP glucuronosyltransferase family 2 member B28)

Decreased expression (8):
LRBA, NREP, PSMD10, CDC42, EFNB2, NT5DC2, COL4A5, SRSF6

Gene list: BRD-A56020723_CA-074-Me_MCF7_6.0_h_10.0_um
